# Iltifb KO mouse GSE65472 sample 2663

Organism: Mus musculus
Source: Enrichr library Gene Perturbations from GEO
Set type: genes differentially expressed after knockdown, knockout, mutation or overexpression of the named gene
Resource: http://www.ncbi.nlm.nih.gov/geo/

Up-regulated or higher (358):
1110038B12Rik, 2210016H18Rik, 2410002F23Rik, 4632427E13Rik, 5830443J22Rik, 5830469G19Rik, 6430706D22Rik, 6820431F20Rik, 9130004J05Rik, 9130024F11Rik, 9230114K14Rik, 9930031P18Rik, A030007N12Rik, A130071D04Rik, A430108E01RIK, A630072M18Rik, Abcb1a, Abcc2, Abhd12, Abi3bp, Acer1, Ackr3, Adcy8, Add3, Adh1,
Agmo, AI661384, Akr1c14, Aldh1b1, Alpi, Ank3, Aoc1, Aplnr, Apoc3, Apoe, Aqp1, Arg2, Ascl2, Aspa, AU014972, B230214O09Rik, B430007K19RIK, B430316J06Rik, Bach2, Bex1, Bex4, Bhlhe40, Bid, Camk1, Camk1d,
Camk2b, Ccdc198, Ccl2, Ccnd2, Ccne2, Ccnj, Cd24a, Cd44, Cd48, Cd52, Cd69, Cd79a, Cd79b, Cd83, Cd8b1, Cdc6, Cdk4, Cdk5rap1, Cdk6, Ces2b, Cftr, Chga, Chgb, Chsy1, Ciita,
Cipc, Clic5, Clu, Cnn3, Col3a1, Colec10, Coro1a, Cpm, Crim1, Cry2, Csrp2, Csta2, Cth, Ctsh, Ctxn3, Cubn, Cxcl1, Cxcl10, Cxcl11, Cxcl5, Cxcl9, Cxcr4, Cxcr6, Cyp2c55, Cyp2c65,
Cyp2d26, Cyp3a11, Cyp3a25, Cyp4f16, Cyp4v3, D230019N24Rik, D2Ertd93e, D630039A03Rik, Dancr, Dbp, Depdc1a, Dio1, Dnase1, Dpep1, Dtymk, Dynlt1a, Edn2, Ehhadh, Eva1a, Evi2a, F630007L15Rik, Fabp1, Fabp5, Fam171a1, Far2,
Fbp1, Flrt3, Fmo5, Fnbp4, Fnip2, Gas5, Gbp6, Gclm, Gde1, Gdpd2, Gfi1, Gimap4, Gimap9, Gkap1, Glud1, Gm2710, Gm2897, Gm3373, Gm3579, GM3601, Gm4274, Gpm6a, Gpr15lg, Gpr171, Gramd1a,
Grb7, Gsdmc, Gsdmc2, Gsdmc4, Gsdme, Gvin5, Gzmk, H2-Q6, H2az2, H2bc21, Hao2, Hapln1, Haspin, Higd1c, Hmgb3, Hopx, Hpgd, Hsd3b3, Hsd3b6, Hycc1, Id2, Id4, Ido1, Ifi205, Ifi209,
Ifit2, Ifng, Ighg, Ighg1, Ighg2b, Igk, Igk-V21, Igkv12-46, Igkv15-103, Igkv19-93, Igkv4-55, Igkv4-72, Igkv6-25, Iglc2, Iglc3, Iglv1, Il15, Il2rg, Il6, Insm1, Irag2, Itpka, Itpr1, Jdp2, Kcnn4,
Kctd12, Krt10, L2hgdh, Lama3, Lamb3, Lilrb4a, Lmcd1, Lmnb2, LOC100503146, LOC100504348, LOC381765, LOC433053, Lpar3, Lratd1, Lrrc31, Lsm2, Ltb, Maoa, Matn2, Mcm2, Mcpt1, Megf9, Mex3b, Mex3d, Mid2,
Mir17hg, Mir1931, Mlxipl, Mmd, Mmp2, Mmrn1, Mreg, Ms4a1, Ms4a4b, Msh6, Msn, Mtmr7, Myb, Mylip, Naf1, Nbea, Ndrg1, Neat1, Nedd4, Nedd9, Nfkbie, Nkg7, Myc, Nomo1, Nop58,
Nr1d1, Nr1d2, Ntan1, Ntn4, Oat, Olfm4, Otud1, Pbld2, Pck1, Pcna, Pdzk1, Per2, Phf21b, Phgdh, Phldb2, Pira1, Pla2g4a, Pla2g4c, Plbd1, Pm20d1, Pnliprp2, Rbp7, Pou2af1, Ppara, Ppargc1a,
Ppic, Procr, Pus7, Pwwp2a, Pmp22, Pygl, Rab19, Rasa3, Rbak, Rbm3, Rdh7, Reg4, Reps2, Rev1, Rgs13, Rin2, Rnf167, Rnf186, Rragd, Rtkn, Rundc3b, S100a8, S100a9, S100g, Scd2,
Scin, Selenbp1, Sema5a, Serpinb6b, Sertad4, Sesn1, Sesn3, Sgf29, Shisa2, SIGLEC5, Slc12a2, Slc13a1, Slc25a15, Slc25a4, Slc30a10, Slc44a3, Slc5a12, Slc6a20a, Slc6a7, Slc7a8, Smoc2, Smpx, Snca, Snhg14, Snhg4,
Snord47, Sowaha, Spib, Srgn, Stra6l, Strip2, Taf1d, Tbc1d24, Tbx21, Tcea3, Tgif1, Thy1, Timm9, Tipin, Tk1, Tm6sf1, Tmem267, Tns4, Lcp1, Trdmt1, Triobp, Tstd1, Txnip, Ugt2b36, Ugt2b5,
Uhrf1, Vdr, Vegfb, Vim, Vip, Vsig10, Zfp146, Zfp935

Down-regulated or lower (241):
9130221L21Rik, A1cf, Acadl, Acer3, Ada, Adh6a, Adipoq, Adm, Agr2, AI747448, Ak4, Aldh1a1, Aldh1l1, Apoc2, Aqp4, Areg, Arl1, Asns, Tat, Atp10b, Atp7a, AY761184, B3galt5, B3gnt7, B4galt1,
BC025446, BC030870, Bcl2l15, Bcl3, Bco2, Bhmt, Blnk, C2cd4b, Ca4, Capg, Card14, Casp4, Ccdc71l, Cd38, Ceacam1, Ceacam2, Ceacam20, Ces1f, Cfd, Cfh, Cfi, Chst4, Clca4a, Creld2, Cry1,
Csl, Cyp2e1, Daglb, Dcst2, Defa22, Defa24, Defa29, Defa5, Dmbt1, Dpagt1, Duoxa2, Dusp6, Edn3, Eif2s2, Elf3, Elovl7, Eps8, Erdr1x, Ereg, Ext1, Fam162a, Fam3b, Ffar4, Fgf15, Fgl2,
Frk, Fut2, G530011O06Rik, Gch1, Gcnt3, Gdpd1, Gm11545, Gmds, Gml2, Gmppb, Gna14, Gpr160, Gpx2, Gsdmd, Gucy2c, Gsr, Hbegf, Hk2, Hps5, Hsd17b2, Hsd17b6, Igkv6-20, Igsf5, Il18, Insig2,
Isx, Kctd5, Klra17, Lrg1, Lrrc1, Lrrc19, Ltb4r2, Ltf, Ly6m, Mafb, Mal, Mal2, Mall, Map3k6, Mapk13, Marveld3, Mboat7, Mfsd2a, Mgat4c, Mid1, Muc13, Muc17, Muc4, Mup2, Myot,
Naip1, Nfil3, Nlrp10, Nlrx1, Nos2, Nucb2, Nxf7, Ociad2, Orai1, Pdgfc, Pdlim2, Pex11a, Pfkfb3, Pfkfb4, Pglyrp1, Pgs1, Pla2g12b, Pla2g2a, Pla2g5, Plce1, Plet1, Plpp5, Pof1b, Prom1, Prr13,
Prss27, Prss30, Ptk6, Ralgapa2, Rdh16, Rdh9, Reg3a, Reg3b, Reg3d, Reg3g, Retnlb, Ripk3, Rnf125, Rnf145, Rpn1, Rps16, Rrbp1, Saa1, Saa2, Sec24d, Selenos, Sema4a, Serpinb5, Sgpp2, Sh3bp2,
Slc10a2, Gda, Slc25a20, Slc26a6, Slc28a2, Slc28a3, Slc30a1, Slc33a1, Slc35b1, Slc37a1, Slc40a1, Slc44a4, Slc49a4, Slc51b, Slc52a3, Slc5a8, Slc5a9, Slc60a1, Slc6a14, Slc7a7, Slc9a3, Slfn2, Slfn4, Smad4, Smpdl3a,
Smpdl3b, Socs3, Spink1, Sprr1a, Sprr2a2, Sprr2k, Sptlc2, Sptssb, Ssr2, Steap1, Stk25, Stom, Tac1, Tax1bp1, Tc2n, Tex12, Tgm2, Tha1, Thpo, Tifa, Tm4sf20, Tm6sf2, Tmc5, Tmem238l, Tmem252,
Tmem37, Tmem54, Tmt1b, Tram1, Trim10, Trim15, Trim40, Trp53i11, Tspan1, Ttc22, Unc5cl, Upk1b, Urah, Wtip, Xlr3b, Zdhhc13

Study: GSE65472
